# Loss Plasticity Recurrent Pregnancy GSE65099 1

Organism: Homo sapiens
Source: Enrichr library RNAseq Automatic GEO Signatures Human
Set type: genes differentially expressed between conditions of a GEO RNA-seq study

Up-regulated or higher (250):
DBNDD2, ATG2A, DOCK10, CSNK1G1, USP25, RP11-435F17.3, TBC1D8, RP11-314N13.10, TMEM63C, TRBC2, PPP2R5A, IFRD1, CD40, PCDH20, EDN1, IRF1, ATG9B, RGS1, B3GNT7, NCR3, ANG, VAV3, MYO9A, IL6R, SLC15A4,
VAV1, TEX15, KDM3B, KLHL21, YPEL2, TMEM163, RTN3, CCL4, COL17A1, ADGRL4, SERPINF2, APBB1IP, RASSF3, PLAAT4, CASP1, HTATIP2, PLPP4, FAM151A, NCKAP1L, IFI35, LRRN4CL, KIF21B, FAM161B, TCIRG1, PTPN7,
PRDM8, OPTN, DNER, GPR34, MAFF, RNASE4, RNF213, FHDC1, TOX3, SLC8B1, ANKRD9, C1orf116, RASAL3, MUC13, SP100, IKZF5, PLEKHF1, PLA2G2A, TYMP, TRPC4, FXYD3, INPP5D, RNF217, ATP8B4, CD177,
RP11-903H12.5, HSDL1, SRD5A3, PLA2G15, SAMSN1, CD37, EPC2, ABCC3, RAB40B, PGM5, HCG4P11, IGFBP3, SH2D1B, TMOD1, GZMK, GABRA2, STN1, NFKBIZ, MTMR11, GIMAP5, AVIL, PIK3CA, USP47, SDCBP2, DYNLT3,
PID1, MAP7D1, CHDH, CD4, STRADB, CD2, DCTPP1, SORCS1, ANTXR2, C2CD4B, SVIL, STARD5, GOLGA6L5P, IKZF1, ELF3, LAPTM5, ZFP36L2, CNTN4, INHBB, PLEKHN1, DDX19B, ERBB3, STAR, CLSTN3, ARNT,
STUM, IGF2, CYTH4, RP11-211G3.2, ANKRD18EP, TAF6L, WDFY4, WASF2, PRF1, TSPAN15, SESTD1, GRAP2, TIAM1, CYP4V2, EFNA1, MAPK6, ABCA13, TREM2, CDA, FCRL5, C15orf62, TLR7, C3, SLC8A1, INPP4B,
KLF6, ADCY1, GABRE, C4BPA, SIRPA, CD69, ANKRD22, ARHGAP45, BCL7A, PODN, CAPG, FCMR, CSF1R, BAG1, BLNK, TGFA, PLAAT3, GZMH, IL21R, CX3CR1, DAGLB, SNX15, APOL3, STRN3, BTG1,
SWAP70, LIMS3, SNX10, TSPAN12, PHAF1, ABI3BP, PAQR3, IRX5, CDK17, HRH2, KLF3, LCP2, SMPDL3A, ZDHHC13, MEGF6, LRRC8E, PHYHIPL, CCR7, VCAM1, MST1R, EDNRB, CREBL2, LURAP1L, CARINH, TNFSF14,
CYP3A5, ITK, CD53, CRLF3, BTN3A1, HTR1D, FOXP1, MCU, EFNA5, FOSL2, IRX3, GRB7, DDR1, ARHGAP30, AGPAT5, TMEM156, IGF2BP2, ARHGAP24, CLDN4, OR2A7, PTK2B, ADGRF1, DOCK2, BCO1, DEPP1,
CTSW, HAL, SERPINB8, TMC5, CD3E, MBTPS1, COL15A1, SSH2, ELK4, KIF5A, BCL6, CLIC2, SIRPB1, WDR20, SMIM31, SLK, CTDSP2, SOCS3, FGF7, TMEM92, SH2D4A, AHNAK2, PRKG2, SYTL5, ARHGEF34P

Down-regulated or lower (250):
AADAT, ACSS1, ADH5, ADM2, AEN, AIG1, ALG8, ALKBH6, ANKFN1, ANXA5, APLN, ARFGAP1, ARHGEF15, ARL16, ARMCX6, ASCC1, ASNS, ATAD2, B3GNT9, BEST3, BTG3, C17orf107, CA5B, CABYR, CALML6,
CATSPER2P1, CAVIN4, CBARP, CBX2, CCDC146, CCNO, CDK16, CFAP184, CFAP206, CFAP298, CIART, CKAP4, CKB, CLIP2, CMC2, CNOT9, CNPY2, COPS3, CS, CTC-435M10.3, CTD-2542C24.14, DAGLA, DARS1, DCAF17, DDIAS,
DGKE, DHCR7, DKK2, DMD, DNAAF8, DNAI7, DPF1, DPY19L3, DYNC2I1, DYRK4, E2F5, EAF2, ECI2, ECM1, ECT2, EI24, ELFN1, ELK1, EMC9, EMILIN3, ENY2, EOLA2, ERCC2, ERI2, ERVK3-1,
ETFA, ETV2, EVA1B, FAM120C, FAM229B, FAM234B, FAM53B, FARSB, FBXO16, FEM1A, FGF1, FGF14, FOXD2, GARIN5A, GDF7, GGCT, GJD3, GLA, GLYATL2, GMPS, GNAZ, GOLGA6L9, GPM6B, GPR137C, GPSM2,
GREB1, GREB1L, GRM6, GRTP1, GTF2H2B, HACD3, HADH, HEYL, HIKESHI, HMGN3, HNRNPR, HSPA4L, HYLS1, IFFO2, IFT20, IFT22, INTS14, IQCB1, IRF2BP2, KCNC3, KDELR2, KDELR3, KIF24, KLHDC9, KLHL22,
KLK6, KPNA2, KYAT3, LCLAT1, LDOC1, LIN7B, LOXL3, LRP3, LRRN1, LSM1, LURAP1, LYRM1, MAGOHB, MAT2A, MCTS1, MGAT4C, MGME1, MLEC, MLH1, MOXD1, MPHOSPH10, MPHOSPH9, MROH9, MRPL48, MYCBPAP,
NANOS1, NKD1, NKPD1, NOCT, NPHP1, NSDHL, NUP188, OAT, OAZ3, ODF2, OGFOD1, OGN, PAQR4, PARPBP, PDE4DIP, PDE8B, PDGFRL, PDXDC1, PHF23, PINX1, PLOD1, PNN, PPA1, PPFIA3, PPIH,
PPME1, PRCP, PRELID3B, PRKRIP1, PRRT1, PSMA6, PSMD7, PSMG3, PTDSS1, PYGO2, RAB42, RARS1, RARS2, RASSF2, RCN2, RIBC1, RP1-27O5.3, RP11-1280N14.3, RP11-74M13.4, RTL8B, RWDD2A, SEC22B, SELENOH, SHMT1, SLC25A1,
SLC25A33, SLC25A53, SLC39A7, SLC39A8, SLC45A1, SMIM30, SMYD3, SNX32, SNX5, SOCS7, SPA17, SPACA9, SPAG4, SPIN3, SQLE, SRA1, SUFU, SYCE1L, TCEAL8, TCF7L1, TDP1, TMEM256, TPMT, TRPT1, TSACC,
TTC12, TTC3, TUBA3D, TUBA3E, TXNL4A, UBA3, UGGT2, UPK3B, USP30, UTS2B, VLDLR, VPS53, VWCE, WDR77, YAF2, ZBTB46, ZCRB1, ZMYM3, ZNF174, ZNF275, ZNF280B, ZNF282, ZNF35, ZNF513, ZNF697

Study: GSE65099
